# Pulmonary Fibrosis C0034069 mouse GSE2640 sample 406

Organism: Mus musculus
Source: Enrichr library Disease Perturbations from GEO
Set type: genes differentially expressed in disease samples or models against controls
Resource: http://www.ncbi.nlm.nih.gov/geo/

Up-regulated or higher (306):
Morf4l2, Laptm5, Clu, Trf, Ap3s1, S100a8, Psap, Hspa5, Ly86, Plin2, Psmd8, Rbm3, Vwf, Tmem176b, Tmem37, Rps2, Gas6, Ctsc, Emp3, Vim, Calu, Ucp2, Itm2a, Axl, Lpl,
Tnfrsf12a, Ssr3, Ctsh, Csf1r, Akr1a1, Dusp6, Mgp, Plac8, Ptgs1, Gpx3, Igfbp7, Clptm1l, Cxcl16, P4hb, Ccl9, Msn, Colgalt1, Tpm4, H2-Eb1, Sparc, Gorasp2, Clic1, Gm3579, S100a11, Nme2,
Tnfrsf1a, Actb, Pla2g7, Wdr1, Hexa, Lgmn, Col3a1, Msrb1, Ckb, Grn, Chil4, Fn1, Cox5a, Cmpk1, Eno1b, Arg1, Rnf149, Lgals3, D17H6S56E-5, Pfn1, Efhd2, Adam9, Scd1, Sat1, Phlda3,
Actr2, Cyba, Ctps1, Arpc1b, Cfl1, Capg, Selplg, Ptpn1, Pld3, Sdcbp, H2az1, Slc25a3, Actn1, Psmb7, Tgfb1, Eln, Mrc1, Ifi205, Arpc3, Cd53, Serpina3n, Napsa, Scgb3a1, Col4a2, Shisa5,
Csf2rb2, Atp6ap2, Prnp, Ddit4, Ap2s1, Ccng1, Ppic, Serpine2, Ifit3, Capza2, Actg1, Tceal9, Cystm1, Rtn4, Lgals3bp, Ltf, Lilrb4a, Basp1, Tubb5, Loxl1, Cyrib, C3ar1, Tnc, Cd68, Fcgr3,
Ccn2, Lrrc59, Lcn2, Pgam1, Lgals9, Igfbp2, Adgre1, Ccl21a, Ctsl, Gns, Ldha, Ftl1, Bgn, Reg3g, Man2b1, Ly6c1, Socs3, F13a1, Serpine1, Anxa1, Ctsa, Bex3, F7, Pdia3, Lamp1,
Mt1, Col6a1, Ccl8, Lgals1, Rps27l, Asah1, Itgax, Timp1, Clec4n, Mmp12, Fcgr2b, Ywhah, H2-Aa, Apoe, Abca1, Gm16374, Rpl11, Krt18, Fstl1, Slc44a2, Lrp1, Npc2, Cald1, Ctsz, Spp1,
Cstb, E430024C06RIK, GM3601, Sgk1, Emp1, Fbn1, Igh-VJ558, Clec7a, Atp6v0c, C4b, Gusb, Eef1g, Ms4a6b, Picalm, Eef2, Alox5ap, Cndp2, Susd6, Col1a2, Ltbp2, Cxcl12, Mt2, Mfge8, Cotl1, Krt8,
Retnla, Ifit1, Akr1b8, Bax, Mal, H2ac23, Arpc5, Fcer1g, AF251705, Osmr, Lox, Tmem176a, Col4a1, Esd, Pnp, C1qc, Col6a3, Slco2a1, Icam1, Ptprc, Lrg1, Itgb2, Lamb3, Mmp14, Ecm1,
C1qb, Pkm, Lipa, Ms4a7, B4galt1, Sparcl1, Sulf2, Ifi27l2a, Tyrobp, Thbs1, Serping1, Cdkn1a, Rcan1, Esyt1, Ifi30, Tgfbi, Igf1, Arpc4, Arhgdia, Fth1, Fxyd5, Ccl6, Rac2, Ch25h, Col5a2,
LOC100503055, S100a6, Gpnmb, Calr, Serpinh1, Gapdh, Mpeg1, H2-Ab1, Serpinb9, Acp5, Saa3, Cxcl17, Litaf, Pdpn, Rnh1, Irf7, Ctsd, Prkcd, Cd74, Actr3, Krt7, Anxa3, Sh3bgrl3, S100a9, Ppp1ca,
Ctsk, Oasl2, Tmsb10, Hexb, Efemp2, Scd2, H2-K1, Vdac2, Bcam, Gpx1, Gm8225, Ctss, Cd52, Atox1, Fbln5, Slfn2, Tpp1, Eif5a, Ctsb, C1qa, Mmp2, Tapbp, Oas1a, Igfbp4, Gm12481,
Lcp1, Col1a1, Sirpa, S100a4, Rpl28, Cd84

Down-regulated or lower (294):
1200015M12Rik, Abca8a, Acadm, Actc1, Acvrl1, Adgre5, Adh1, Adipoq, Ager, Alas2, Alcam, Aldh1a1, Aldh1a7, Aldh2, Amotl2, Ankrd33b, Ankrd44, Anp32a, Aox1, Aox3, Aplnr, Appl2, Aqp1, Por, Arhgef12,
Arln, Atp8a1, AU021092, AY036118, BC028528, BC094435, Bex2, Bmp6, Bnip3l, Bpifa1, Ca2, Ca3, Ca4, Cadm1, Calcrl, Calm2, Cat, Cav1, Cav2, Cavin2, Cbr2, Cd24a, Cdo1, Ces1d, Cfd,
Chchd10, Chchd2, Chchd2l2, Chi3l1, Chia1, Chmp5, Cited2, Cldn10, Cldn5, Clec14a, Clk1, Cmtm8, Cnbp, Cox7a2, Crip2, Ctdsp1, Ctdspl, Ctla2a, Cyb5a, Cyp1a1, Cyp2a5, Cyp2b10, Cyp2e1, Cyp2f2, Cyp2s1,
Cyp4b1, Cyth3, Dbp, Dcn, Dnajc8, Dock9, Dpep1, Dpt, Dram1, Dusp1, Ear12, Eef1a1, Egfl7, Ehd4, Eif1, Eif4a2, Elapor1, Elovl5, Emp2, Eng, Enpep, Epas1, Ero1a, Ets2, Exosc7,
Fgf1, Fgfr2, Fhdc1, Fhl1, Fmo1, Fmo2, Fmo3, Foxa1, Fxyd1, G0s2, Gabarapl1, Gimap4, Gm10268, Gm10335, Gm12191, Gm13430, GM19558, Gm4076, Gm5526, Gm5805, Gng11, Grem2, Gsn, Gsta4, Gstk1,
Gstm1, Gstm2, Gstp1, Gstt1, Gucy1b1, H2-Q6, H3f3b, Hadh, Hba-a2, Hc, Higd1c, Hmgb1, Hopx, Hpgd, Hsd11b1, Icam2, Igfbp5, Igfbp6, Inmt, Irx3, Isg20, Itih4, Itm2b, Jun, Kat6a,
Kdr, Klf2, Klhl5, Krt4, Ldhb, Limch1, LOC100048552, LOC100503721, LOC630855, Lpcat1, Ltbp4, Lyve1, Macf1, Malat1, Mapk3, Marveld1, Mat2a, Mbnl1, Methig1, Mgst1, Mid1ip1, Morf4l1-ps1, Mxra8, Myh14, Myl12b,
Myl4, Myl7, Myl9, Myzap, Naca, Ndufb11, Neat1, Nop10, Npnt, Nr1d2, Ear2, Nr4a1, Ogn, Paip2, Paqr7, Pcolce2, Pf4, Pgrmc1, Pigp, Plagl1, Plekhb1, Plpp3, Pltp, Plvap, Pon1,
Ppbp, Ppid, Ppp1r14c, Prdx6, Prickle1, Ptma, Ptprb, Pttg1, Pmp22, Tns1, Rabac1, Ramp2, Reck, Rnase4, Rpl10, Rpl13, Rpl13a, Rpl17-ps10, Rpl17-ps9, Rpl21, Rpl23, Rpl23a, Rpl26, Rpl27a, Rpl3,
Rpl31-ps12, Rpl34, Rpl35a, Rpl37a, Rpl37rt, Rpl38, Rpl39, Rpl4, Rpl7, Rpl9, Rplp1, Rps14, Rps15, Rps15a, Rps16-ps2, Rps21, Rps23, Rps24, Rps27rt, Rps28, Rps29, Rps3a1, Rps4x, Rps5, Rps6-ps4,
Rps7, Cd36, Scgb1a1, Scgb3a2, Selenbp1, Selenop, Septin4, Sftpa1, Sftpb, Sftpd, Slc1a5, Slc34a2, Slc7a10, Smad6, Snrnp27, Sod1, Spint2, Sptbn1, Stard10, Sumo2, Tcap, Tcf21, Tek, Tent5c, Tgfb1i1,
Thbd, Tm4sf1, Tmcc2, Tmem100, Tmem205, Tmem50b, Tmsb4x, Tmt1a, Tnni3, Tns2, Tppp3, Tprg1l, Tsc22d1, Tspan13, Tspan7, Txnip, Uqcrh, Vdac3, Wfdc2

Study: GSE2640
